# CPC001 HA1E 24H-ntncb hydrochloride-10.0

Organism: Homo sapiens
Source: Enrichr library LINCS L1000 Chem Pert
Set type: genes differentially expressed after treatment with a drug or compound
Resource: https://clue.io/

Up-regulated or higher (131):
- DLGAP4 (DLG associated protein 4)
- CD58 (CD58 molecule)
- CRISP3 (cysteine rich secretory protein 3)
- IL21R (interleukin 21 receptor)
- DYRK1B (dual specificity tyrosine phosphorylation regulated kinase 1B)
- IGFBP1 (insulin like growth factor binding protein 1)
- ELP4 (elongator acetyltransferase complex subunit 4)
- FERMT2 (FERM domain containing kindlin 2)
- CIZ1 (CDKN1A interacting zinc finger protein 1)
- CLCN7 (Cl-/H+ antiporter 7)
- SMYD3 (SET and MYND domain containing 3)
- CCDC144A (coiled-coil domain containing 144A)
- NOTCH1 (notch receptor 1)
- CACNA1D (calcium voltage-gated channel subunit alpha1 D)
- APOE (apolipoprotein E)
- CAPG (capping actin protein, gelsolin like)
- NAV2 (neuron navigator 2)
- FZD9 (frizzled class receptor 9)
- ADCYAP1 (adenylate cyclase activating polypeptide 1)
- ABCE1 (ATP binding cassette subfamily E member 1)
- MSH6 (mutS homolog 6)
- IPPK (inositol-pentakisphosphate 2-kinase)
- CLPX (caseinolytic mitochondrial matrix peptidase chaperone subunit X)
- CAPRIN1 (cell cycle associated protein 1)
- ANAPC5 (anaphase promoting complex subunit 5)
- NOP14-AS1 (NOP14 antisense RNA 1)
- CTSE (cathepsin E)
- ECPAS (Ecm29 proteasome adaptor and scaffold)
- GMNN (geminin DNA replication inhibitor)
- GNB5 (G protein subunit beta 5)
- C6orf47 (chromosome 6 open reading frame 47)
- DTL (denticleless E3 ubiquitin protein ligase adapter)
- PTK2B (protein tyrosine kinase 2 beta)
- FGFR2 (fibroblast growth factor receptor 2)
- HMOX1 (heme oxygenase 1)
- DSG2 (desmoglein 2)
- PTPRF (protein tyrosine phosphatase receptor type F)
- L1CAM (L1 cell adhesion molecule)
- FRS2 (fibroblast growth factor receptor substrate 2)
- KCNQ1 (potassium voltage-gated channel subfamily Q member 1)
- ZNF329 (zinc finger protein 329)
- PLS1 (plastin 1)
- FBXO9 (F-box protein 9)
- CHMP2B (charged multivesicular body protein 2B)
- COL1A1 (collagen type I alpha 1 chain)
- ALOX5AP (arachidonate 5-lipoxygenase activating protein)
- ANKRD12 (ankyrin repeat domain 12)
- CACNA1G (calcium voltage-gated channel subunit alpha1 G)
- ARIH1 (ariadne RBR E3 ubiquitin protein ligase 1)
- ITGB5 (integrin subunit beta 5)
- GPER1 (G protein-coupled estrogen receptor 1)
- ABI2 (abl interactor 2)
- ITGB6 (integrin subunit beta 6)
- CLTA (clathrin light chain A)
- NR4A3 (nuclear receptor subfamily 4 group A member 3)
- PLA2G2E (phospholipase A2 group IIE)
- CLEC10A (C-type lectin domain containing 10A)
- CAPZA2 (capping actin protein of muscle Z-line subunit alpha 2)
- EPRS1 (glutamyl-prolyl-tRNA synthetase 1)
- SMC1A (structural maintenance of chromosomes 1A)
- GAL (galanin and GMAP prepropeptide)
- CDK13 (cyclin dependent kinase 13)
- HMGXB4 (HMG-box containing 4)
- CAD (carbamoyl-phosphate synthetase 2, aspartate transcarbamylase, and dihydroorotase)
- ENPP1 (ectonucleotide pyrophosphatase/phosphodiesterase 1)
- GPR12 (G protein-coupled receptor 12)
- YME1L1 (YME1 like 1 ATPase)
- CPSF7 (cleavage and polyadenylation specific factor 7)
- AKT3 (AKT serine/threonine kinase 3)
- TBC1D1 (TBC1 domain family member 1)
- APOOL (apolipoprotein O like)
- AIRIM (AFG2 interacting ribosome maturation factor)
- CCL5 (C-C motif chemokine ligand 5)
- HSPG2 (heparan sulfate proteoglycan 2)
- ALDH1L1 (aldehyde dehydrogenase 1 family member L1)
- CACYBP (calcyclin binding protein)
- CCNI (cyclin I)
- G3BP2 (G3BP stress granule assembly factor 2)
- EP400 (E1A binding protein p400)
- TRIM2 (tripartite motif containing 2)
- ARHGAP28 (Rho GTPase activating protein 28)
- DGCR6L (DiGeorge syndrome critical region gene 6 like)
- KIAA0319L (KIAA0319 like)
- CNOT1 (CCR4-NOT transcription complex subunit 1)
- CCDC134 (coiled-coil domain containing 134)
- ACOX1 (acyl-CoA oxidase 1)
- GALNT3 (polypeptide N-acetylgalactosaminyltransferase 3)
- LOC440434
- ARF6 (ARF GTPase 6)
- NAXD (NAD(P)HX dehydratase)
- CNPPD1 (cyclin Pas1/PHO80 domain containing 1)
- TRIM13 (tripartite motif containing 13)
- CRK (CRK proto-oncogene, adaptor protein)
- CBFA2T2 (CBFA2/RUNX1 partner transcriptional co-repressor 2)
- CA12 (carbonic anhydrase 12)
- KCNMA1 (potassium calcium-activated channel subfamily M alpha 1)
- HLA-DRA (major histocompatibility complex, class II, DR alpha)
- RPL39L (ribosomal protein L39 like)
- EPHX2 (epoxide hydrolase 2)
- DNAJC9 (DnaJ heat shock protein family (Hsp40) member C9)
- BATF (basic leucine zipper ATF-like transcription factor)
- CHRDL1 (chordin like 1)
- CDK2 (cyclin dependent kinase 2)
- HTR5A (5-hydroxytryptamine receptor 5A)
- PMAIP1 (phorbol-12-myristate-13-acetate-induced protein 1)
- STK39 (serine/threonine kinase 39)
- HUS1 (HUS1 checkpoint clamp component)
- NRCAM (neuronal cell adhesion molecule)
- ENDOU (endonuclease, poly(U) specific)
- NRTN (neurturin)
- CDH3 (cadherin 3)
- AVIL (advillin)
- CR2 (complement C3d receptor 2)
- KLHL27 (kelch like family member 27)
- NSUN5 (NOP2/Sun RNA methyltransferase 5)
- ATP6V0A1 (ATPase H+ transporting V0 subunit a1)
- CDC14B (cell division cycle 14B)
- ZNF813 (zinc finger protein 813)
- NRF1 (nuclear respiratory factor 1)
- BICD2 (BICD cargo adaptor 2)
- CLASP2 (cytoplasmic linker associated protein 2)
- CDK4 (cyclin dependent kinase 4)
- CRY2 (cryptochrome circadian regulator 2)
- DYRK2 (dual specificity tyrosine phosphorylation regulated kinase 2)
- TMEM50A (transmembrane protein 50A)
- APMAP (adipocyte plasma membrane associated protein)
- CLEC11A (C-type lectin domain containing 11A)
- RRAGA (Ras related GTP binding A)
- ATP6V0E1 (ATPase H+ transporting V0 subunit e1)
- STK10 (serine/threonine kinase 10)
- GTPBP8 (GTP binding protein 8)

Down-regulated or lower (45):
ZNF862, ADCY2, DEPDC5, PWP1, ADCY3, RGS2, HLA-DQB2, CCDC25, CLDN7, UBE3B, DHRS2, ACRV1, KCTD5, ZSCAN16, CYP1A1, FGA, ISL1, ARID5B, CAPN1, CENPS, CCNF, ARPP19, ACTA2, ZSCAN12, ATP2A3,
CFAP68, ATP7A, RETREG2, ABCC6, EIF2S2, CATSPERG, GMIP, ATXN7L1, AKT1, URI1, CCDC59, CBLB, REX1BD, ELSPBP1, BMP8B, NTRK2, ASMT, FOXG1, DYNLT1, STAMBP
